Organism: Homo sapiens
Source: Harmonizome dataset Carcinogenome Chemical Perturbation Carcinogenicity Signatures
Set type: small molecule perturbation
Association: gene-small molecule perturbation associations by differential expression of gene following small molecule perturbation
Measurement: gene expression by L1000 assay

Increased expression (16):
P4HTM, CXCL2, NUDT9, GPER1, MYLK, PEX11A, DIPK1A, BACE2, GPATCH8, PLSCR3, CSK, MAP7, CXCL6, DMAC2L, CXCL1, MAP1LC3C

Decreased expression (13):
- LAP3 (leucine aminopeptidase 3)
- DNAJA3 (DnaJ heat shock protein family (Hsp40) member A3)
- ZNF586 (zinc finger protein 586)
- ZDHHC6 (zDHHC palmitoyltransferase 6)
- IARS2 (isoleucyl-tRNA synthetase 2, mitochondrial)
- HMGCS1 (3-hydroxy-3-methylglutaryl-CoA synthase 1)
- GNAS (GNAS complex locus)
- NGRN (neugrin, neurite outgrowth associated)
- RPS4Y1 (ribosomal protein S4 Y-linked 1)
- SLC2A6 (solute carrier family 2 member 6)
- DNM1L (dynamin 1L)
- SUPV3L1 (Suv3 like RNA helicase)
- CDC20 (cell division cycle 20)

Gene list: CRCGN014_HEPG2_24H:C06
caprolactam 40.0 um perturbation at 24 h in HEPG2 (Carcinogenome)
